ethanol 702 human GSE44456 sample 3038
Homo sapiens, Enrichr library Drug Perturbations from GEO

Study: GSE44456
Set type: genes differentially expressed after treatment with a drug or compound
Resource: http://www.ncbi.nlm.nih.gov/geo/

Up-regulated or higher (300):
ACACB, ACBD7, ACSL5, ADAMTS9, ADH1B, ADI1, AGMO, AKR7L, ALDH1L1, ALDH4A1, ANGPTL4, ANKRD30BL, ANXA2P1, ANXA2P2, ANXA3, APOL1, AQP1, ARHGAP6, ARRDC3, ATP4A, AZGP1, BAG3, BCL11B, BHLHE22, C1orf54,
C1QB, C1QC, C1QL2, C20orf203, CA12, CA5BP1, CABLES1, CASTOR1, CD163, CD24, CD93, CD99, CDC14C, CFH, CHI3L1, CHST3, CMAHP, CNTFR, CNTN3, CP, CRISPLD2, CRTC1, CSGALNACT1, CSPG4, CST1,
CYP4F11, DCXR, DDIT4, DENND3, DEPP1, DIRAS3, DOC2B, DSP, DTNA, EDN1, EIF3CL, ELOVL7, EMP2, EMX2, ENHO, EPHX1, ERVH-4, ETNK2, ETNPPL, FAM107A, FCGR1CP, FCGR3A, FEZF2, GABRA6, GABRE,
GALNT15, GALNT18, GFRA1, GGT5, GJB6, GLRA1, GLRA3, GNA14, GSTM5, GSTT1, H2AC15, H2AC18, H2AC20, HBA1, HBB, HIF3A, HILPDA, HLA-DRB1, HLA-F, HLA-J, HMGB2, HMGN2, HPCAL1, HSPB1, ICAM5,
ID4, IFI30, IFITM1, IFITM2, IFITM3, IGFBP5, IL1R1, IL33R, IL4R, IRAG1, ITGA8, ITGB4, ITGB8, KCNN3, KLF15, KLF9, KLHL36, LAMP5, LGI4, LINC01002, LINC01356, LOC100129884, LOC100130269, LOC100130331, LOC100131510,
LOC100131581, LOC100289656, LOC285847, LOC389834, LOC401357, LONRF3, LPAR3, LRP10, LRTOMT, MAFIP, MAOA, MAPK4, MATN3, MEPE, MID1, MIR103B2, MIR570HG, MLC1, MMP28, MOXD1, MPZL2, MRO, MT1A, MT1B, MT1DP,
MT1E, MT1F, MT1G, MT1H, MT1JP, MT1L, MT1M, MT1X, MT2A, MT3, MTHFD2, MUCL3, MYT1, NHLRC1, NID1, NPL, NQO1, NTSR2, OCLN, OMD, OPRK1, OSBPL11, OSMR, PALMD, PAPLN,
PARD3, PATL2, PCSK1N, PDK4, PDLIM1, PECAM1, PGGT1B, PLA1A, PLCD1, PLCD4, PLIN1, PLP2, PNLIPRP3, PNP, PODXL, PPDPF, PRLR, PRODH, PSTPIP2, PTTG1IP, PYDC1, PYGL, RASD1, RASSF4, RGCC,
RHOC, RIDA, RNU11, RNU2-1, RNU4-1, RNU5D-1, RPL18A, RPLP2, RPPH1, RPS5, RTP5, S100A10, S100A6, S100A8, SCARNA17, SCARNA9, SCRG1, SDC4, SEC14L1, SERPINA3, SERPING1, SHISA6, SLC11A1, SLC14A1, SLC16A1,
SLC16A6, SLC1A3, SLC24A4, SLC25A18, SLC26A2, SLC2A1, SLC2A5, SLC37A4, SLC44A3, SLC52A3, SLC7A2, SLC9A2, SLCO2A1, SLCO2B1, SMOC1, SMOX, SNORA3A, SNORA3B, SNORD115-35, SNORD115-41, SNORD115-44, SNORD116-1, SNORD116-13, SNORD116-21, SNORD116-22,
SNORD116-24, SPARC, SPON1, STOM, STON2, SULT1B1, SULT1C4, SUPT20HL2, SYN3, SYTL4, SYTL5, TACR3, TAGLN2, TAS2R43, TBC1D28, TEX19, TGFB2, TGFB3, TGFBR3, TGM2, THUMPD3-AS1, TIMP1, TIMP3, TIMP4, TM4SF1,
TMT1A, TPD52L1, TPP1, TRGV5, TRHR, TRIM14, TSC22D3, TSC22D4, TSLP, TSPAN6, TUBB2B, TXNIP, UTS2B, VSIG4, VSIR, VWF, YBX3, ZBTB16, ZNF114, ZNF217, ZNF286A, ZNF334, ZNF433, ZNF443, ZNF676

Down-regulated or lower (300):
ABCG2, ACAT2, ACTA2, ADAMTS1, ADAMTS18, ADAMTS19, ADGRG7, ALCAM, ANGPTL2, ANKRD18A, ANKRD37, ANLN, ANP32A-IT1, ARHGAP36, ASCL1, ATF3, ATP10B, ATP6V0A4, BCHE, BCL11A, BDNF, BLM, BTG2, BYSL, CA14,
CA2, CALCRL, CARNMT1, CARNS1, CAV1, CC2D2B, CCDC167, CCDC80, CCN1, CCR10, CDH1, CDH12, CDR1, CERCAM, CH25H, CHML, CKS2, CLCA4, CLEC9A, CLK1, CNDP1, CNTN5, CNTN6, CNTNAP1, CNTNAP4,
COL6A3, CPED1, CPNE4, CRHBP, CRTAC1, CX3CR1, CXCR4, CYB5R2, DCC, DCLK1, DNAJC15, DND1, DNM1P46, DOCK8, DOK5, DPYSL5, DUSP1, EEIG2, EEPD1, EFHB, EGR1, ELAVL2, ENPP2, EPHA4, EPHA7,
ERAP2, ERMN, ESRRG, EVI2A, F5, FA2H, FABP3, FCRLA, FHL5, FIG4, FLG2, FLJ16734, FMO4, FOS, FOSB, FREM1, FRK, FRMD4B, FRMD6, FRMPD2B, FRZB, GABRA1, GABRG3, GAD2, GAP43,
GAS6-AS1, GBP4, GLDN, GOT1, GPR37, GPR85, GRB14, GREM1, GRIN3A, GRM3, GSN-AS1, GSTM1, H1-6, H3C1, HAPLN1, HAS2, HDAC9, HEY2, HHATL, HHIP, HLA-DRB4, HMGCS1, HSPA1A, HSPA1B, HTR1F,
IER2, IFIH1, INSIG1, ITGA2, ITPR1, IVNS1ABP, JUNB, KCNAB1, KCNC2, KCNH7, KCNH8, KCNJ10, KCNJ2, KCNK2, KIT, KLF4, KLK6, KLRC4-KLRK1, KNSTRN, KRTAP5-3, LDLR, LHFPL3, LINGO2, LIPA, LOC100129395,
LOC100508226, LRP2, LTF, MBOAT1, MEF2C, MET, MIR137HG, MIRLET7F1, MOB3B, MOG, MOP-1, MOSPD2, MYH11, MYLIP, MYO1B, MYO1D, NAPEPLD, NCALD, NECAB1, NEFH, NEFL, NEUROD6, NPAS4, NR3C1, NR4A1,
NR4A2, NR4A3, NRXN3, NTNG1, NTS, NUAK1, NWD2, NXPH2, OBSCN, OLFM3, OR9A2, OSBPL3, OXR1, P2RX6, P2RY12, P2RY13, PAH, PAX8-AS1, PCDH11X, PCP4, PCSK1, PCSK6, PDE5A, PDE6B, PDE8A,
PDZRN4, PFKFB2, PHACTR2, PIEZO2, PLCH1, PLD1, PLPP2, PLPPR1, PLS3, POGLUT2, PPFIBP1, PRDM1, PRKCB, PRKG2, PROM1, PTGS2, PTPRT, PVALB, PYGM, QDPR, RAB3B, RALYL, RAP1GDS1, RASGRP3, RELN,
RERGL, RGS1, RGS2, RGS4, RIT2, RNASE1, RND1, RNF125, RPH3A, RSPO2, SAMD9, SCAI, SCG2, SCN1A, SCN7A, SELENOP, SEMA3E, SEMA6D, SEPTIN10, SFRP4, SILC1, SLC12A2, SLC16A7, SLC22A15, SLC24A2,
SLC25A13, SLC25A15, SLC26A4, SLC31A2, SLC39A10, SLC44A1, SLC44A5, SLC47A2, SLC5A11, SMIM5, SNORD14C, SNORD14E, SNORD25, SPOCK3, SST, ST18, STARD9, STMN2, STRIP2, STX1B, SV2C, SYNDIG1, SYT13, TAC1, TAFA1,
TAFA2, TESPA1, TF, THBS2, TIGAR, TIGD2, TLR6, TMC7, TMEM63A, TMEM98, TNFSF10, TRHDE-AS1, TRIM59, TRPC3, TSHZ2, TTN, TYW2, UGT8, UNC13C, UST, VWC2L, WASHC3, ZFYVE16, ZMAT4, ZNF385D
